Organism: Homo sapiens
Source: ChEA3 benchmark signatures
Content: genes that go up after a single transcription factor is knocked out, knocked down or overexpressed (GEO study)

Genes (123):
COXFA4, NDUFA1, TMSB10, RPS7, SNRPD2, RPL6, RPLP0, VMP1, HSP90AA1, RPL35, PSMB5, TOMM7, SRP14, EEF1G, ATP5MC3, PCLAF, TUBA1B, RPL27A, MT-ND4, RPS14, RPL26, EEF1A1P9, NPTX1, RPS3, RPS27L,
RPS18, CRIP1, RPL37A, MT-CO1, S100A4, LDHA, RPL37, RPL35A, UFC1, RPL11, TMEM258, RPS2, ANXA2, RPS12, RPL9, UBB, MT-ND3, RPL41, RPS13, DCAF6, RPS4X, RPL13A, RPL19, KRT18, RPS16,
HNRNPA1P10, RPS23, MT-ND2, RPL32, RPL23, RPS15, MRPS24, ATP1B1, RPS27, NME7, EEF1A1, S100A11, LGALS1, FTH1P5, RPS26, RPL39, SEM1, MGST3, RPS29, RPL12, NDUFS5, RPSA, RPL21, RPS28, ACTB,
LXN, MALAT1, EEF1B2, TUBA1C, ANP32E, IFITM2, UBA52, RPLP1, RPL24, RPL7A, RPS6, RPL31, TPT1, HSPE1, SLIRP, RPL17, S100A6, RPS24, ERH, RPL38, TMA7, RPL36A, ATP5F1E, TOB1, S100A10,
RPS19, MT-ATP6, SNRPG, RPS3A, COX6C, GAPDH, PPP1CB, RPS17, RPS20, PPIA, RPL13AP6, RPS8, RPS21, MT-CO2, GLO1, RPS11, RPL23A, BASP1, NDUFB1, DBI, EIF3H, B2M, RPL27

Experiment: YY1 KD HUMAN GSE14964 CREEDSID GENE 515 UP
